Set: CPC008 MCF7 6H-ncgc00185090-03-10.0
Species: Homo sapiens
Database: Enrichr library LINCS L1000 Chem Pert
Set type: genes differentially expressed after treatment with a drug or compound
Resource: https://clue.io/

Up-regulated or higher (33):
ADCK2, APOBEC3A, APOE, ARHGAP28, ARL8B, ARMC1, ASGR2, BICD2, BIK, CDC40, CLU, CYP1A2, DCAF11, DDB2, DDX28, ESR1, FAAP24, FERMT2, GPER1, ITFG1, ITIH4, KCNK1, LIG3, NOS3, NOSIP,
NOX4, NR1H2, SH3BP5, SLC25A46, STAT3, TCEA2, TGFB2, ZNF512B

Down-regulated or lower (44):
FBXL15, IL27RA, RHOV, DLGAP1, ITPK1, PGM5, ZNF783, REX1BD, RFC5, CLCNKB, AP2S1, CRYGA, MMP1, CEP76, CUL9, NRIP3, ZNHIT6, HESX1, KLHDC8A, ABI2, FASTKD5, AP3S2, ZNF79, ZNHIT2, ACTR5,
CRYGB, ADAMTS6, CRYGC, NUSAP1, ITGB3, NRAS, DICER1, ZNF787, PAFAH1B3, NMT1, IL16, EPAS1, TRPM3, CBFA2T2, SMNDC1, ZNHIT3, ANO10, IFNA2, EFCAB11
